CPC013 NPC 24H-mls-0146291.0001-10.0
Homo sapiens, Enrichr library LINCS L1000 Chem Pert

Set type: genes differentially expressed after treatment with a drug or compound
Resource: https://clue.io/

Up-regulated or higher (96):
ADAP1, AOX1, AP1S1, APOA1, ARHGAP28, ARHGEF10, ARPC2, ATP6V1D, BCAR3, BEX4, BICD1, CAPZA2, CARD10, CARD8, CCL17, CCNC, CFAP68, CNPPD1, COMMD8, CYP1A2, DICER1, DNAI2, DNMT1, DPF2, DYRK2,
EIF4E, ENDOU, ENTPD4, ESR1, FBLN2, FGA, FOXM1, IGHM, IGKC, IL16, IL22RA1, INF2, ING1, INHBE, INTS9, ITGA2B, KAZN, KCNJ12, LDHC, LGR5, MAP2K2, MEIS3P1, MLEC, MT1G, MTA1,
MTMR7, MVB12B, NBR1, NCK1, NCR3, NOP14-AS1, NPAS2, NPEPL1, NPRL3, NRP1, NUBP2, PHKA1, PKLR, PPP1R14B, PPP2R5D, PRX, PSMB1, RBKS, REEP4, RPA1, RREB1, SERPINB13, SFRP1, SMYD3, SND1-IT1,
SNHG20, SOS2, ST6GALNAC2, SYNRG, TAF6, TBC1D1, TBX2, TCF12, TDRD3, TFEB, TM4SF1, TRAM2, USP15, WFDC8, XK, ZKSCAN5, ZNF362, ZSCAN2, ZSWIM1, ZWILCH, ZWINT

Down-regulated or lower (52):
HCG4, RSRP1, CACNB1, NUP188, DNAJC9, ZYX, ATG4A, ATF5, RARB, PNLIPRP2, DLEC1, BCLAF1, CORO1A, C6orf62, AGBL5, ANK1, ATP5MG, KHDC4, DOCK6, ZNF783, DEPDC5, ATP2A3, ADCY2, HMGCS1, ZNHIT2,
AUP1, NPBWR2, ZNHIT3, ZNHIT6, DSP, ZSCAN12, DYRK1B, CSTF2, CCNF, PMPCA, LSR, EEF1G, ARAP2, UTP14A, CHD3, GCAT, ZZEF1, ELK4, UTP25, ZNF79, CADM4, UFM1, REX1BD, TSPAN6, DDX17,
FMO2, CCR9
